Silenced gene: FOXO6
Species: Homo sapiens
Database: CM4AI KOLF21J CRISPRi Gene Perturbation Atlas, Harmonizome

Up-regulated genes (204):
SORCS2, STOML3, HRH1, VIT, EEF1A2, ASB5, ANXA2R, FXYD2, SHROOM2, STK16, HSF5, CD5L, RASSF10, INPP5K, LOX, CIMAP2, OR10A3, MAJIN, CCDC177, MED29, LRTM3, TSPAN1, FMO2, SMIM45, PLAU,
KLLN, PRRG3, DNAI3, AKR1B15, NMUR2, POLR1D, C1QTNF9B, MUC17, CEP72, SIGLEC16, SPATA3, GH2, WEE2, FCGR2A, VSX2, GFRAL, PAX9, PTH, A1CF, ZNF865, PLPP7, HMGCLL1, ZNF446, PRR29, ZNF517,
PRDM13, GNRHR, APBB1IP, GFAP, THRSP, TUBAL3, CFAP43, OR2AJ1, MAL, FCGR3B, BHLHA9, DEPDC4, BTNL8, ACRBP, HHLA2, PGR, AMPD1, PDCD1, KCTD4, TCP11, RUNX3, NT5DC4, METTL1, PHF24, PPM1B,
ADAM29, MLANA, CFAP45, S100G, WFDC10A, C11orf16, CD7, PCBP1, LLPH, DRD2, SLC22A24, GBA3, DNAAF1, LONRF1, SLC25A31, NPAP1, PDK2, DBX2, RAB5IF, CLEC14A, ADRB1, TBC1D17, ZNF410, LRPPRC, EPPIN,
PVRIG, TGM4, MAP1LC3C, LRRC32, H2AC25, TNFSF10, EVI2A, JSRP1, FGD2, FOXD4, TRIM15, MUC22, NKX2-5, GRIFIN, PDYN, H3-5, OR51M1, ANP32D, NSMCE3, NAPSA, SASH3, MORC1, SOWAHB, PLIN1, REC114,
ZAR1L, CACNG1, CTSS, ADM, OR56A3, TFAP2D, SLC25A41, NANOS2, GJD4, CBR4, FCN1, CTAGE9, TREML1, ANKRD2, SIX2, GRAPL, ENTPD2, KLF2, SFXN3, GREM2, DSPP, LY96, OR2B11, CLIC1, SLC6A2,
ABCC3, LOC124906010, RPSA2, TBC1D3I, PRDM12, PREP, FYB1, PPIL1, PERP, MAN1C1, PPT2, PTP4A1, KCNJ5, DLL4, CPSF1, FGF10, NKX6-2, CLCA1, PEAK3, FAM186B, COQ10B, ERMN, ELFN2, LOC122319696, MYC,
UGT1A7, PUM3, TNFRSF13C, OR2A5, GJC2, DNAI7, GDF6, BSPH1, OCM2, P2RX2, EI24, FFAR4, ROM1, FOSB, NLRP14, ADGRD1, POMC, PON3, TMC8, CCR3, SP1, PCDHGA7, ADAM11, PCDHGB4, C4BPA,
CARNS1, RAB7B, GOLGA6L4, WFDC11
